Organism: Mus musculus
Source: KnockTF
Method: differential expression after knockdown or knockout of a transcription factor or cofactor; direction is not given

Most changed genes, in the source's order (500):
Rab26 Nfe2l1 C530005A16Rik Ly6d Mmp12 Rasgef1c Krt20 Gipc2 Gpnmb Akr1c18 Sprr1a Hebp2 A230056P14Rik Mmp13 Klra18 Spock3 Cib3 Or13ae2 Or51a39 Aqp7 Gfi1b Pkp1 Serpinb9g Trem2 Asb12
Ucp1 Btg4 4930453L07Rik Gm839 Gja10 Fgfbp1 Ddit4l Tinag Or1e19 Abca16 Psrc1 Calml4 1700024G13Rik Or5p80 Cthrc1 Eda2r Cfap184 Kap Txlnb Bmp8b Drc5 Camk2b Foxp3 Wnt3a Egr2
4930568E12Rik Treh Ubd Slc22a13 Smpd3 Elf3 1700022A22Rik Slc35f2 Sftpd Atf3 Cxcl14 Or7g30 Slc1a4 Uhrf1 Kcnj5 Elovl7 Ccl2 Krtap3-1 Ccdc120 Gria3 Reg3g Esm1 Gdpd2 Rps6kl1 Chrnb1
Spon2 Cidec Cdc6 Phlda2 Lrfn2 Ranbp6 Nkx3-1 Esco2 Cidea Ceacam11 Tnfrsf10b Nrg1 4930550C14Rik Slpi 4930456L15Rik Kntc1 S100a14 Ccl3 St14 Pbk Sema3b Mtmr11 Ankrd1 Rragd Mpped2
Syt12 Fignl1 Oog2 Or6c213 Phlda3 Anxa2 Slc13a3 Ypel4 Corin Cand2 Etohd2 Raet1e Ihh Crtam 1700019M22Rik Tuba8 Zfp316 Or2ag2b Il13ra2 Adora2b Aurkb Mtnr1a Olig1 Marco Or10g1
Cdkn3 Rtp2 Lcn8 Oip5 Lcn2 Grpr Exo1 Or4a81 Sprr2f Mcm5 Fa2h Cenph Pde4d Shcbp1 5730416F02Rik Sult3a1 Dusp8 Pask Rad51ap1 Rad51 Ccl4 Mmp2 Nr4a1 Cdc20 Ckap2
Fjx1 Uap1l1 Tubb2a Dpysl4 Foxm1 Cenpm Gdf10 S100g Chek1 Tmc5 Chtf18 Or52d1 Smoc2 Ltc4s Wfdc2 Hapln1 Cenpi Pabpc5 Capg Mfap2 Emp1 Ankrd22 Pkmyt1 Lgals3 Pax1dt
Or56a5 Ccl7 Mogat1 Slamf9 Zc3h12d Or5k14 Bub1 Col1a1 Mthfd2 Lpl Mas1 Cox6a2 Tas2r107 Gdf6 Cdca3 Cd63 Ms4a7 Cox4i2 Pcdh18 1700029N11Rik Klk1b27 Depdc1a Zwilch Mcm2 Dtl
Or8c8 Fos Serinc2 1700003H04Rik Fabp7 Plat Kcng3 Or52a5 Loxl1 Lox Lrrn3 Sfrp4 Plk1 Prc1 Tacstd2 Spmip3 Or5p79 Gem Fhl2 Ccnb1 Aurka Cd209d Cyb561 Tpx2 Defb10
Rbp2 Cdca5 Cubn Scara3 Mcm6 Afp Kif20a Dkk3 Osbpl3 Melk Twist2 Prb1b Tnfrsf23 Tbx15 Slc66a3 Klk1b5 Mcf2 Src Siglech Pappa2 Fbxo39 Or8k27 Gsta2 Klk1b21 Birc5
Klk1b3 Cbr3 A930003O13Rik Hoxd11 Dlk1 Iqgap3 Psmc3ip Atp6v0e2 Klk1b4 Nipa1 Slc34a2 Klk1 Clspn Kcnb2 Mgat4a Ddr1 Spag5 Fbp2 Spata18 Plaur Tbx1 Gal3st1 Xlr4b Gsta1 Islr
Gale Tbc1d24 Egfbp2 Klra10 Cd83 4930432J09Rik Kifc3 Gpr85 Tcf23 Lcn6 Itgbl1 Or5g26 Nr2e3 Sox4 Top2a Gdf15 Slc13a5 Neil3 Pdgfa Or2d36 Depdc1b Chlsn Tmem45a Frzb Ppy
Chaf1a Slc2a10 Nek2 Wnt10a Dhrs9 Prok1 Lgals1 Flrt2 Adamts4 4921515E04Rik Zfp128 Klk1b8 Mki67 Nes Wfdc3 Lum Meox1 Serpinb6c Cfd Mrc2 Gpr137b Arhgap11a A930017M01Rik Kcns3 Mad2l1
Cd276 Ca13 Abtb3 Krt85 Clec7a Lmcd1 Nid1 Eln Xlr5c Rab6b Or2a52 Or1e29 Atp2b2 Sparcl1 Klra12 4930448F12Rik Cd84 Mcm3 Loxl4 Ak1 Igf2bp3 Cxcl10 Fanca Chrdl2 Col6a3
Hells S100a11 Timp1 Cdkn1a Shc4 Myo1f Axin2 Arhgap28 Mmp7 Cldn7 Thbd Bcl6b Timeless Ulbp1 Pdgfc Cntn5 Tubb6 Tnfrsf12a Wnt9b Oas1f Ica1 Obox6 Ccl6 Mcoln2 Cx3cr1
E2f1 Gpr84 Lax1 2010003K11Rik Clec4d Ect2 Fen1 Col4a1 Grin3b Kif2c Vil1 Relb Coro1c Runx2 Tff3 Asf1b Rhbg Ank3 Aqp5 Mbtps2 Ccna2 Kdelr3 Hr Adamtsl2 BC055324
C3ar1 Tcf19 Racgap1 Samd4 Cd248 Scamp5 Amn Kif4 Clic6 Myom3 Nudt18 Ssty2 Cdca8 Amph Sln Col4a2 Mefv Kif1a Mcm4 Tacc3 Cacng1 Cenpe Ferd3l Kifc1 4930503E24Rik
Chga Kif22 Mirg Cyp1a1 Or10n1 Prss27 2210416O15Rik 9330111N05Rik Bicc1 Ap1m2 Plekhh1 Snurf Arc Tesc Lbx1 Abcc12 Pole Fosb Spa17 Scube1 Tjp3 Npb Snrpn C6 Icam1
Col22a1 Spz1 Ckap2l Pik3cd Slc15a3 Fblim1 Slc26a4 Tmem45b 1700061I17Rik Ccr9 Clec4e Cenpk Pycr1 C1qtnf6 Cd68 Guca2b Cx3cl1 Eps8l2 Pgm3 Or51l14 Arhgap25 Ca4 Degs2 Hoxa6 Ccdc3
Sdk1 Havcr2 Sh3bp4 Col12a1 Bnipl Espl1 Traip Ephx1 Stmn1 1700016H13Rik Tlr2 F13a1 Kcnj10 Pole2 Ccl12 Fbn1 Nusap1 Pcdhb15 Bcl2a1b Slc2a6 Btc Pygb Aldh18a1 Or13c7e Capn6

Perturbed factor: Nrf1 (DataSet_11_096)
